HUWE1
Homo sapiens, CM4AI KOLF21J CRISPRi Gene Perturbation Atlas, Harmonizome

Up-regulated genes (234):
ABLIM3, ACE2, ACER1, ACOT12, ADAM29, ADGRG1, ADM2, ALG10B, ALOX5AP, ANOS1, ANPEP, APOBEC3G, ARGFX, ART1, ATAD3C, ATP6V0D2, B3GLCT, BATF2, BIN2, BNC1, BRIP1, BTNL3, CA5A, CABP4, CACNA1S,
CARNS1, CASQ2, CCDC87, CCNO, CCNY, CD300A, CD6, CDPF1, CEP295NL, CFH, CIROZ, CLCNKB, CLDN9, COG2, COLEC10, CRIP1, CS, CTTNBP2NL, CTXND1, CXCL16, CXorf58, DMRTC1, DNAAF9, DNPEP, DUOXA1,
EDEM3, EIF3C, ELP4, EMILIN1, ENDOU, ERICH4, ERMARD, F13A1, FAM153A, FANCD2OS, FBXO42, FERRY3, FGF10, FMO2, FNDC3B, FOXE3, FRRS1, GATA1, GATA6, GBP2, GCOM1, GCSAM, GJD3, GPATCH8, GPR50,
GRID2, GRK4, GSAP, HAS1, HBZ, HMCN2, HMGCLL1, HOPX, HRCT1, HRG, HS3ST3A1, HYDIN, ICAM5, IFNE, IL17RD, IL40, INO80D, IRAG2, JADE2, JSRP1, KAZALD1, KCNE4, LAMP3, LHX5, LILRA6,
LMO3, LOX, LRRC63, LTB, LYVE1, MAGEC2, MAGEC3, MASP2, MEIKIN, MGP, MISP3, MPIG6B, MRAP, MT1A, MYH4, MYMX, MYO1G, NANOS3, NIM1K, NLRP9, NR2F2, NXPE2, OOSP1, OR13G1, OR2A7,
OR2B2, OR8D4, ORM2, OXER1, P2RY12, P4HA2, PAG1, PARP15, PAX6, PCDHGA2, PCDHGB5, PFN4, PGAM4, PGGHG, PHF24, PIRT, PIWIL3, PLAAT2, PLEKHG7, PLEKHS1, POMC, PRC1, PRR35, PRSS21, PTGER4,
PTMS, PYDC1, QPRT, RASSF10, RBBP8NL, REEP4, RGSL1, RNF34, ROBO2, RPL27A, RPL37A, RPS28, RTL8C, RTL9, RUMY3, RUNX3, S100Z, SAMD11, SAMD7, SCGB1A1, SCIN, SCOC, SENP2, SETSIP, SIDT1,
SIGLEC16, SIX2, SLC22A25, SLC25A20, SLC2A7, SLC30A5, SLC6A17, SLFN11, SNX32, SORBS2, SP5, SPATA32, SPDYE6, SPECC1L, SPIRE2, SPOCK2, SPX, SRARP, SRPK3, SSC5D, SUSD2, TAF7L, TBC1D3L, TBX20, TCAP,
TEX101, TEX38, TEX48, TGM3, THRSP, TIGD5, TIMD4, TINAG, TMC8, TMEM132D, TMEM212, TMEM225B, TMIGD3, TNFRSF13B, TNFSF4, TREM1, TRIM17, TRIM55, TRPV6, TUBB1, UBE2J1, UCN, UMODL1, USHBP1, USP44,
WFDC8, WNT9B, ZBTB16, ZBTB4, ZNF160, ZNF384, ZNF831, ZNF98, ZP2
